Set: LAMC2 KD human GSE50767 sample 2208
Species: Homo sapiens
Database: Enrichr library Gene Perturbations from GEO
Study: GSE50767
Set type: genes differentially expressed after knockdown, knockout, mutation or overexpression of the named gene
Resource: http://www.ncbi.nlm.nih.gov/geo/

Up-regulated or higher (291):
AARS1, ADIRF, ADM, ADRM1, AGPS, AHCY, AHCYL1, AKR1A1, AKR1C2, AKR1C3, AKR1C4, AKR7A2, ANXA1, ANXA10, ANXA2P2, ARHGEF2, ARPC3, ASNS, ATP5F1D, ATP6V1F, AVPI1, BAG3, BHLHE40, BNIP3, BRD2,
BSG, BTBD2, BTF3, BTG1, BUD31, C12orf57, C1QBP, CAMLG, CCN3, CCNB2, CCT8, CD70, CD99, CDC42EP4, CDH11, CDK7, CDKN1A, CEMIP, CETN2, CHCHD2, CIB1, CIRBP, CLDND1, CLIC1, CLNS1A,
CLTB, COA1, COPA, COPB1, COX6A1, COX6C, COX7A2L, CSNK1G2, CSNK2B, CSTB, CTSL, CYP26B1, CYP4F11, DCTN2, DDIT3, DDIT4, DNAJB1, DPM1, DRAP1, DUSP1, DUSP5, DYNC1H1, DYNLRB1, EBNA1BP2, EBP,
EDF1, EEF1A1, EEF1G, EEF2, EIF1, EIF3D, EIF3G, EIF3H, EIF3I, EIF3L, EIF4A2, EIF4A3, EIF4B, EIF4H, EMC4, EMD, EMP1, ENO1, EPB41L4A-AS1, EPN1, ERGIC3, ERRFI1, ETFB, EVL, EZR,
FABP4, FAM50A, FKBP11, FLNB, FOXC1, FTL, GARS1, GDF15, GGA1, GLUD1, GNAS, GNPDA1, GOT1, GOT2, GPX2, GPX4, GSK3B, HAS3, HEXB, HIGD2A, HNRNPA1P33, HSP90AB1, HSPA1A, HSPA1B, HSPA9,
HSPH1, ID1, ID3, IFITM3, IGFBP6, IL13RA2, IL18, IL20RB, IMPDH2, JTB, JUND, KAT6A, KRT5, LIMA1, LRP11, LRRC74BNL, LSM7, LTA4H, LY6E, MANF, MED30, METAP2, MFGE8, MMP1, MRFAP1,
MRPL18, MSN, MYC, MYG1, MYL12B, NDRG1, NDUFA12, NDUFS3, NDUFS7, NDUFS8, NHERF1, NKX3-1, NOP53, NPC2, NPM3, NUCB1, OAZ1, ODC1, PABPC1, PABPC4, PCBP2, PCCB, PCNP, PDLIM1, PFDN5,
PGD, PHGDH, PIR, PLAU, PPIAL4A, PPP1R15A, PPP1R18, PRDX1, PRDX5, PROCR, PSAP, PTK2, PTPN1, PYGB, PYGL, QARS, R3HDM4, RAB31, RAB7A, RABGGTB, RAC2, RAMP2-AS1, RDH10, REXO2, RHOA,
RN7SL1, RPF2, RPL12, RPL13A, RPL13AP20, RPL13AP5, RPL13AP6, RPL15, RPL19, RPL3, RPL38, RPL39, RPL4, RPL41, RPL7A, RPS11, RPS15, RPS15A, RPS16, RPS18, RPS19, RPS2, RPS3, RPS4Y1, RPS5,
RPS6, RPS8, RPSA, RPSAP9, RRAGA, RSL24D1, RTF2, RUSF1, RWDD1, S100A16, S100A6, S100P, SAT1, SDF2L1, SDHB, SERPINE2, SF3A2, SFT2D1, SH2B3, SH3BGRL3, SHMT2, SLC25A5, SLC25A6, SLC2A1, SLC3A2,
SMIM19, SMS, SNHG1, SNHG32, SRSF4, SSR4, STK39, STK4, STOML2, TCAF1, TCEAL9, TECR, TKT, TMBIM6, TMED10P1, TMEM158, TMEM59, TOMM7, TP63, TRAM1, TRIB3, TRMT112, TUBA1A, TUBA1B, TUBA1C,
TUBB4B, TXNRD1, UBC, UBE2M, UCA1, VDAC3, VIM, VPS8, WBP2, WDR18, WDR54, XPNPEP3, XTBD1, YWHAZ, ZFAND2A, ZNF581

Down-regulated or lower (309):
ACTB, ACTG1, ACTR1A, AIDA, AIMP2, AKR1B1, ALDH1A3, ANXA2, ANXA3, AP2S1, ARL2, ARPC5, ATIC, ATOX1, ATP5F1A, ATP5F1EP2, ATP5PF, ATP6V0E1, AURKAIP1, B2M, BANP, BASP1, CALM2, CAP1, CAVIN1,
CAVIN3, CCDC9B, CCNA1, CCND1, CCND3, CCT2, CD24, CD44, CD81, CDC20, CDC37, CDC45, CDH2, CDK2AP1, CDK6, CEBPB, CENPB, CFL1, CHCHD4, CISD1, CKLF, CLDN1, CNDP2, CNIH4, COMMD3,
COX4I1, COX5A, COX5B, COX7A2, COX7B, COX7C, COX8A, COXFA4, CSE1L, CUEDC1, CXCL1, CXCL8, CYBA, DAZAP2, DBI, DBNDD2, DCBLD2, DCTPP1, DDOST, DDX21, DEGS1, DEK, DHX15, DKK3, DLL1,
DNAJC8, DNMT1, DSG2, DYNLL1, EFHD2, EFNB2, EMG1, EMP3, ERH, ESD, F2R, FAM111A, FASN, FBL, FERMT1, FEZ1, FGFBP1, FH, FKBP4, FSCN1, FST, FXYD5, GEMIN4, GINS2, GJB2,
GNB1, GNG11, GNS, GSPT1, GSTO1, GSTP1, GTF2A2, GTPBP4, GUK1, H2AZ1, H2BC9, H3-3A, H3P6, HACD1, HADH, HAUS1, HCFC1, HINT1, HMG20B, HNRNPAB, HNRNPD, HNRNPM, HPS6, HSD17B2, HSPA8,
HSPE1, IARS2, IER3, IFT38, IL1B, IL24, ILF2, IMP4, INAVA, ITGB2, KLF6, KPNB1, KRT17, KRT6A, KRT6C, KRT81, LAMA3, LAMC2, LDHB, LDLR, LGALS1, LILRB3, LSM3, MACROH2A1, MARCKS,
MCM6, MCM7, MDH2, MIF, MRPL13, MRPS24, MT1A, MT1X, MT2A, MTPN, MYH10, MYL6, NARS1, NDUFA3, NDUFAB1, NDUFB10, NDUFB2, NDUFB5, NEDD8, NFKB1, NIP7, NME1, NOL7, NOP10, NOTCH1,
NSUN2, NUCKS1, NUCLEOLIN, NUDC, NUP37, ORC6, PAM, PAPOLA, PARP1, PDXDC1, PFN1, PGM1, PI3, PITX1, POLE3, POLR2G, POMP, POTEF, PPA1, PPP2CA, PRDX3, PRNP, PRR14, PSMA4, PSMA6,
PSMB1, PSMB10, PSMB6, PSMC2, PSMC3, PTBP1, PTBP3, PTTG1, PTTG3P, PXDN, RAB11A, RAB22A, RAB5IF, RAI14, RARS1, RCC2, RCN2, RFWD3, RIPOR1, RNA18S5, RNU6-1, RNU6-15P, ROCK2, ROMO1, RPL11,
RPL17, RPL21, RPL24, RPL26, RPL27, RPL31, RPL7L1, RPL8, RPLP2, RPP21, RPS17, RPS20, RPS23, RPS27A, RPS9, RRM1, S100A10, S100A2, S100A8, S100A9, SAFB, SARNP, SEC11C, SEC61A1, SEC61G,
SEPTIN9, SERPINB5, SET, SFRP1, SH3PXD2A, SH3RF2, SLC16A3, SLC25A3, SLC75A1, SLC7A5P2, SLIRP, SLPI, SNRPB, SNRPF, SNRPG, SOX15, SPINT2, SPON1, SPRY2, SRP14, SRP9, SRPK1, SRPX, SRSF1, SS18L2,
SUN2, TAX1BP3, TBCA, TGFBI, THBS1, THEM6, TIMM21, TIMP1, TM4SF1, TMA7, TMEM14C, TMSB10, TMSB4X, TOMM20, TOMM34, TOMM40, TPX2, TSPO, TUBA4A, TXN, TXNDC17, U2AF2, UQCRQ, UROD, VPS29,
WFDC2, YWHAB, YWHAH, YWHAQ, ZC3HC1, ZFAS1, ZNF511, ZNF674, ZW10
